Organism: Homo sapiens
Source: CM4AI KOLF21J CRISPRi Gene Perturbation Atlas, Harmonizome

Up-regulated genes (266):
ART1, VAV3, DRC5, LAPTM5, ANK3, CNDP1, ECM1, GOLGA7B, MDFIC2, AGBL1, AQP9, EFNA2, GPT, ARFGAP1, RHCG, PLA2G5, DGCR6, RNF17, CFAP61, GOLGA8K, SLC5A8, EGR3, TCF12, CFP, NEURL3,
ULBP3, PSD2, CYP3A43, PLA1A, PTPN14, ADCY3, CCDC163, JMJD4, OPN1SW, CIB3, FETUB, CLNK, PRSS38, STARD10, WDR64, PNMA8C, TRIM7, LRRIQ4, ADAM33, TTC36, FABP9, SLC6A3, KMO, PLCZ1, TAT,
CLEC4A, B3GNT2, MPND, DNASE1L2, C8orf48, COLEC10, MIA, MINAR2, IRX5, APOBEC4, MORN5, MRPL23, MAGEB17, LOC124902436, ALDH18A1, MPZL3, NALF2, ZNF471, IL17REL, DPP7, HEMGN, CPA4, CYP4B1, CFAP99, DNTTIP1,
NLRP6, KLF2, GTF2A2, TRIM55, ASCL3, HCRTR2, ZNRF2, MYL7, GSTM5, FARP1, EPHB3, FPR2, FOLR1, MT1A, PRR18, PABIR1, GJA3, SERPINB11, FAXC, SLC22A16, F11R, HBB, LYN, CFHR3, CABCOCO1,
BIRC7, CHID1, ZNF365, ABCD4, COX6B1, HKDC1, KLF1, AKAIN1, DPRX, CSTL1, RRH, CDH15, LOC124903372, RAB11A, TLE7, ALOX15B, XCL1, PIP5K1A, VPS29, RHEBL1, SHC2, RNF19A, HRH1, OSTN, PCDHB9,
GLOD5, MSX1, LRRC24, CRYGA, LSM14B, CMYA5, UCP1, RNF112, ADIRF, OR13G1, S100A1, MSX2, VPREB3, HCRT, IRX1, PTGDR, TM4SF20, LIMS1, OR52E5, SFTA2, LRRN4, ELL2, PRR29, PTGER2, MSGN1,
OXER1, GALNT2, PCDHGB5, SERPINA10, MFAP5, HAGH, CXCL2, PCDHGA11, KAZALD1, TAL2, PIH1D2, SIRPD, LGALS12, ELOVL3, CIT, TXNL4B, EZHIP, METTL24, NEUROD2, LRRC66, FAM120AOS, KCNE3, ARHGAP40, SSTR5, CTAGE15,
CIMAP1B, TREH, VXN, SRD5A1, EPO, SCEL, ARHGAP15, AHI1, TLR2, FBXL20, EDN3, PALMD, TLE6, EXD1, TPPP3, H4C12, EDAR, ACY3, PTH1R, VWA3A, TNFSF10, TOMM34, ICAM4, NOP2, CYTIP,
SHISAL2A, TAPBPL, GDF9, ALDH1A1, CHRNB3, TLR6, RP1, MRC1, PGBDF, RSPH4A, GGN, DDX43, KCNA6, PRM1, CRB1, AQP1, ZBTB16, PCDHA3, HSPB9, TGM3, SCIMP, ZNF669, ENDOU, PKHD1L1, ITGAX,
SLC6A13, ZDHHC23, PDCD1LG2, NFAM1, ZDHHC12, PHF24, IGFBP1, ASZ1, COPS7B, NMD3, MAB21L2, EIF2S3B, CDS1, LTB, DTD2, H1-8, KCNA5, FGF10, SPEGNB, GJB3, GPD1, C1QL2, MTMR11, ZNF517, ATP13A5,
CD22, LIX1, NUDCD2, DROSHA, NEUROG3, MYH7, MUC22, ZC3H8, BCL2L15, VARS2, C13orf46, CARD9, PPY, PKD2L1, FRG1, OLFM4

Silenced gene: PDZD4
